Organism: Homo sapiens
Source: Harmonizome dataset LINCS L1000 CMAP Chemical Perturbation Consensus Signatures
Set type: small molecule perturbation
Association: gene-small molecule associations by differential expression of gene following small molecule perturbation
Measurement: gene expression by L1000 assay

Increased expression (2):
- MRPS16 (mitochondrial ribosomal protein S16)
- CDC42 (cell division cycle 42)

Decreased expression (3):
EPHB2, HROB, SLC66A1

Gene list: penbutolol
